Gene list: BRD-K67080878_-666_MCF7_6.0_h_10.0_um
Species: Homo sapiens
Database: Harmonizome dataset LINCS L1000 CMAP Signatures of Differentially Expressed Genes for Small Molecules
Set type: small molecule perturbation
Association: gene-small molecule associations by differential expression of gene following small molecule perturbation
Measurement: gene expression by L1000 assay

Increased expression (22):
SCGB1D2 1060P11.3 ARMCX1 SLC16A1 SLAMF7 DEPP1 GATA6 ALB CA2 XIST S100A8 ETS2 PDGFRA HSPA2 RTN2 TRIM2 THBS1 CAST HOXD1 GSPT2 DIPK1A SERPINB2

Decreased expression (18):
- CCND1 (cyclin D1)
- DDX3Y (DEAD-box helicase 3 Y-linked)
- LEF1 (lymphoid enhancer binding factor 1)
- RPS4Y1 (ribosomal protein S4 Y-linked 1)
- KDM5D (lysine demethylase 5D)
- NAT1 (N-acetyltransferase 1)
- CD99 (CD99 molecule (Xg blood group))
- FOLR1 (folate receptor alpha)
- SLC27A2 (solute carrier family 27 member 2)
- EIF1AY (eukaryotic translation initiation factor 1A Y-linked)
- S100A2 (S100 calcium binding protein A2)
- ENPP2 (ectonucleotide pyrophosphatase/phosphodiesterase 2)
- HCAR3 (hydroxycarboxylic acid receptor 3)
- UCP2 (uncoupling protein 2)
- SPRY2 (sprouty RTK signaling antagonist 2)
- CST3 (cystatin C)
- TWIST1 (twist family bHLH transcription factor 1)
- CEACAM6 (CEA cell adhesion molecule 6)
